Organism: Homo sapiens
Source: Harmonizome dataset Carcinogenome Chemical Perturbation Carcinogenicity Signatures
Set type: small molecule perturbation
Association: gene-small molecule perturbation associations by differential expression of gene following small molecule perturbation
Measurement: gene expression by L1000 assay

Increased expression (26):
ZBTB35 APBB2 TSEN2 IKZF1 ACAA1 FGFR2 DNAJB2 CYBC1 POLD4 SLC75A1 COMMD8 RAI14 RCBTB1 RWDD3 CNRIP1 CSAG2 VPS33B MAGEA2B ZNF266 SOX12 RMDN1 ZNF195 SGPP1 MAGEA12 CLTA
ZNF107

Decreased expression (19):
- NLRP4 (NLR family pyrin domain containing 4)
- LRPAP1 (LDL receptor related protein associated protein 1)
- SGK1 (serum/glucocorticoid regulated kinase 1)
- DNAJA3 (DnaJ heat shock protein family (Hsp40) member A3)
- CD44 (CD44 molecule (IN blood group))
- CDKN1B (cyclin dependent kinase inhibitor 1B)
- ALDH7A1 (aldehyde dehydrogenase 7 family member A1)
- RALGDS (ral guanine nucleotide dissociation stimulator)
- IFRD2 (interferon related developmental regulator 2)
- PPP6R1 (protein phosphatase 6 regulatory subunit 1)
- PRRC1 (proline rich coiled-coil 1)
- PAM16 (presequence translocase associated motor 16)
- SPINK2 (serine peptidase inhibitor Kazal type 2)
- REEP1 (receptor accessory protein 1)
- RBP1 (retinol binding protein 1)
- KIAA0513 (KIAA0513)
- PLD3 (phospholipase D family member 3)
- HSPA1A (heat shock protein family A (Hsp70) member 1A)
- S100A8 (S100 calcium binding protein A8)

Set: CRCGN017_MCF10A.WT.HP_24H:C09
sr1664 1.11 um perturbation at 24 h in MCF10A.WT.HP (Carcinogenome)
